# Ybey Essential Biogenesis Ribosomes GSE134960 1

Organism: Homo sapiens
Source: Enrichr library RNAseq Automatic GEO Signatures Human
Set type: genes differentially expressed between conditions of a GEO RNA-seq study

Up-regulated or higher (250):
A1BG ABCC3 AC010287.1 AC090154.1 AC093838.4 AC138969.4 ADAMTS1 ADAMTS7 ALS2CL ANKRD1 ANKRD30BL ANXA1 ANXA3 AP000769.1 APOE ARHGAP8 ARRDC3 ARVCF ASS1 ATF3 ATG16L2 BBC3 BCO2 BMP2 BRD2
BSPRY CACNA1D CACNB4 CALD1 CBS CCDC150 CCN1 CCN2 CD44 CD55 CD68 CDCP1 CDH1 CDH3 CFHR1 CGA CHKB CHRD CHTF18 CNTN2 CNTNAP1 COL12A1 COL4A1 CPEB2 CR2
CRABP2 CREBRF CRYBG1 CSF2RA CSPG4 CTB-159G17.4 CTD-2192J16.17 CTD-2245F17.3 CTSB DCHS1 DDR1 DDX11 DLL1 DMKN DNAH1 DNAH17 DNASE2 DOCK6 DUSP1 EDIL3 EEF1B2P3 EGF EGR1 EMILIN2 EML2
EPPK1 ERRFI1 EZH2 F11R FGF23 FHL2 FLCN FLNA FLNC FOSL2 FSTL3 FUT1 GADD45A GADD45B GALNT6 GAS2L3 GDF15 GEM GGT6 GOLGA8K GPCPD1 GPNMB GPRC5A GSDMB GSN
GTF2IRD1 HELZ2 HERC2P3 HJURP HLA-B HMOX1 HPSE HSH2D HSPB8 HTR7 ICA1 ICAM5 ID3 IER3 IER5 IFI30 IFRD1 IL6R ITGA3 ITGA5 ITGA7 ITGB4 ITPKC ITPRIP JMJD7-PLA2G4B
JUN JUNB KCNQ4 KLF6 LAMA1 LAMB3 LAMC2 LGALS3 LIPG LMNTD1 LOXL4 LTBR MAN2C1 MFGE8 MGAT5B MRC2 MROH1 MRPL48 MSANTD3-TMEFF1 MVP MYADM MYO18A MYOF NBPF12 NBPF2P
NBPF9 NCALD NECTIN4 NFASC NFKB2 NFKBIA NFKBID NKTR NOMO2 NOTCH3 NOX5 NR4A1 NRSN1 NUAK2 OLFM2 OPRD1 OTUD1 P4HA2 PAMR1 PDE8A PHLDB2 PLA2G2D PLAU PLLP PLPP2
POLQ PPEF2 PPL PPP1R15A PROCR PSAP PSG2 PTX3 RAB37 RALGAPA1P1 RENBP RGPD6 RHBDF1 RHOB RP11-1023L17.2 RP11-1212A22.1 RP11-176H8.1 RP11-458D21.5 RP11-687F6.4 RP11-958N24.1 RPS6KA1 RUMY4 RUNX2 S1PR3 SACK1A
SACK1G SAMD13 SAT1 SDC4 SEMA6B SERINC2 SHISA2 SHOX SIRAL2 SLAMF6 SLC12A4 SLC15A1 SLC44A2 SLC4A1 SLFN5 SPINT1 SPINT2 STMND1 SULT1C2 SYCP2L SYT11 TAF1D TEX101 TJP2 TMC7
TMEM59L TNC TNFAIP3 TNFRSF12A TNFRSF9 TNXB TRPM4 TSC22D2 UBE2Q2P1 UBE2Q2P2 UBR4 UPP1 WFDC1 WNT11 ZBTB21 ZC3H12A ZFP36 ZGRF1 ZNF184 ZNF442 ZNF555 ZNF556 ZNF766 ZNG1C ZPR1

Down-regulated or lower (250):
KITLG, ZNF704, HMGN2, UTP14C, SERTAD4, TEX15, AK4, SENP3-EIF4A1, ARLN, BAHCC1, DPYSL5, CALM1, H3C2, FZD3, POU3F2, PGK1, DPYSL2, CTNNB1, RP4-657E11.10, H4C3, NUDT3, PLOD2, OTUD6B, NCOA5, MBD3,
DHFR, RUNX1T1, MYOM2, CDK6, ELMOD2, SEMA5A, ALDH5A1, SCN9A, H2AC6, NDST1, TXNIP, LPGAT1, ARL1, C22orf46P, VANGL1, VASH1, SHC3, IGFBP5, SESN3, NACC1, DHRS4, MT-ND3, H2BC4, C1orf226, INTS5,
RNF150, ZRANB2, VAPB, UBE2J1, PPP1R10, TMEM132B, LDHA, GGH, TEX261, GK, H2AC12, RETREG1, EPB41L5, CLGN, FLRT3, PKIA, EPB41L3, VWA8, ALG10B, TMEM255A, ARV1, FOXRED2, POGLUT3, BRI3BP, PCDH9,
ATPAF1, ASB13, PRPS2, CDK2AP1, NIN, PRMT2, ALG5, HNRNPA1L3, GBE1, ADGRL3, PLXDC2, CNIH4, SEC11C, CCND1, MT-CO2, CH507-9B2.5, AP1S2, FLRT2, H3C14, TMCO1, CAMK4, SLC38A2, FZD6, MT-CO1, PTPN13,
INA, SNX18P7, LGR5, BEX4, CCDC138, H4C11, C21orf91, B3GALT6, CNNM3, GDF11, H3C13, ANTXR1, BNIP3L, SUMO3, TMEM185B, H2AZ2, THEM6, EPHA4, PPP3CA, EPB41L2, LBR, MAML1, PTPN18, BASP1, TMEM64,
FADS1, ATXN7L3B, SEC23IP, HS2ST1, HNRNPM, TMEM14A, AC011043.1, PGR, ARMCX3, SLC1A3, EIF4EBP2, SLC46A3, SCD, WASHC5, IFNAR1, HSD17B12, CCDC47, TRAK2, RP1-34B20.21, H2AC20, STC1, H2BC7, SIX1, SRSF2, ACOT2,
PBX1, GUCY1A2, SELENOS, AMH, NECTIN3, SKIDA1, ITGA2, MAP9, HAPSTR1, NALCN, DCP2, TPI1, POLR3H, FADS2, SLC25A10, H2AC17, AGO1, CREB3L2, FARP2, MSRB3, IFT70A, MTCO2P12, SYNJ2BP, PDK3, RAB10,
PKM, PIN4, TMEM170B, GABRB3, ANKS6, PDE3B, ANKRD18B, VKORC1L1, MARCKSL1, ZNF511, STARD7, ADAMTS5, CNNM1, JPT2, GPAM, NPTX2, ASPNAT, P2RY1, FRMPD4, MAP2K6, PIGW, NUDT16, MTURN, ZNF536, ELOVL2,
NRN1, GPRC5B, RBM15B, H3C15, TMEM97, TMEM237, LRP2, CCND2, IKBIP, ARRDC4, LHFPL4, KLHL42, H2AC8, ALG10, NPTX1, SARM1, SPTSSA, C1GALT1C1, CRISPLD1, EPHA7, CAV1, ARSB, GFRA1, SLC6A15, CLSTN2,
ROBO2, CBX6, ZNF395, NUS1, NXPH4, EID1, FNDC10, SAR1A, AC090094.1, H2AC4, GXYLT1, TRIR, SLC35B4, CFAP410, MFAP3, RP11-544M22.13, TMEM117, LMBRD1, AP5M1, RP11-2C24.9, SULF1, P4HA1, MBNL3, SFRP1, FAM162A

Study: GSE134960
